K562 PIRARUBICIN 10NM 24H
Homo sapiens, Enrichr library Sciplex Drug Perturbation Signatures 2025

Set type: genes differentially expressed after treatment with a drug or compound
Resource: https://jaspar.elixir.no/

Up-regulated or higher (499):
SUCLG2 NUP93 USP47 LSM14A JUP TMSB10 SCAF11 RNF168 SIPA1L1 NOC2L TXNDC9 MAPK8 SERBP1 PIGL MAP3K5 LMNB1 SMIM8 MXD1 LIMS1 ARG2 TMED8 SOAT1 ELAVL1 SSH1 LRIF1
SSU72 HM13 LTBP1 SPG7 GNAS NUCKS1 ARL15 SNX29 CDC42BPB NSD2 ATP6V1E1 FAM178B PRKX KIF16B KIAA0753 GSTO1 INTS4 ADNP RPL14 DCHS2 ARHGAP5 OR8A1 NEBL CCDC138 TRNAU1AP
NCOA1 SEC31A RAB40C EEF2K LDAH CPOX RNGTT RSF1 TMEM135 BAZ2A RPL10A SMC3 HNRNPD PKMYT1 CPEB3 AGO2 MATR3 TOX4 NFAT5 WSB1 PHKA2 TUBB PRAME CLEC16A HERC1
TFPI RPL11 TCF12 RYBP MACC1 GNA12 ANAPC16 ZFPM2 HSP90AB1 RPS23 UBC ZNF432 PI4KA SCD NUP133 SPC25 OGFOD1 NUDT4 GIGYF1 SLC35D4 FCHSD2 TAF3 TENM1 TIPIN NDUFAF2
FTO KHDC4 CCDC178 TTC1 SF1 GSR CD151 TET1 RBM26 FLT1 MEF2A CCDC6 PDCD11 PTK2B TMEM41B HBE1 PTPRS SLC44A5 MFGE8 ACAP2 PGRMC2 ALDH1A2 ILRUN IPO11 DYRK1A
PHF19 CDKAL1 PNKD FAF1 POU2F1 RAD51B ZNF706 REV1 HMMR KIF11 ELOVL6 ARTN RANBP1 CTCFL SOAT2 CEP192 RSRP1 SNX9 CDK17 ARID1B ZNF638 UBAP2 RPL5 HHEX DNMT3B
DEK VWDE DMD CNTRL FARS2 ACVR1 TLK1 KATNBL1 GRIN2D NR2F2 FGF13 TULP3 ANGPT1 SNX14 ASAP1 PGK1 AFDN BCORL1 KNOP1 TSC22D1 CDK19 HSPA5 RFX2 HSPG2 PIK3CB
ARHGAP6 CORO1C BRWD1 ZNRF1 RPS6 BABAM2 CLCC1 GOLM2 TNRC18 GPCPD1 GDE1 NF1 PTK2 OSBPL9 CMSS1 HEATR1 PCSK6 SMARCC1 KDM6A RPS8 PDE8A EIF2B3 GALNT1 LMAN1 ARHGAP24
ACSS2 RUNX1 BTAF1 ARID4B CSNK2A2 UTRN COMT TOP2B LOC112694756 VCL MTHFR COG6 TOMM20 EDARADD ATP1B3 KDM5B RNF215 MTHFD1 IQSEC2 INSIG1 KIF5B CCNY KMT5B CASS4 ADAMTS3
CLTC DTL P4HA1 P2RX1 CTNNBIP1 LAPTM5 DOCK8 SLC25A1 TLE5 BRI3BP SART3 SLC35E2B TRIM24 PTPRC MVD TXNDC12 CAPZB YAF2 DENND4A USP14 NUDCD1 TPR FDFT1 CNST LNPK
TBL1X METAP1D MBNL1 ZNF782 WWOX KEL LIN28B NUDT3 ZZZ3 MRE11 ADAMTS14 NUP62 CATSPER2 LSM7 CTTN OCIAD1 MTDH SNW1 HNRNPU PHF20 PRKRIP1 LSM12 SENP7 GOLGA4 APIP
HNRNPR PXDN CCDC91 SLC9A8 DCBLD2 TMEM108 CNOT2 ST8SIA6 CHST11 CMPK1 ZCCHC10 MARCHF3 ARB2A PPP1R12B DNAJC9 MRPS25 CYSTM1 MTMR14 RHEB POM121C HMGA1 H2BC11 TASP1 SNAP29 FTH1
DYNC2I1 UBE2H POU6F2 FCHO1 CD55 FGGY WWC2 CAMKMT ESYT2 GPHN AGTPBP1 BRIP1 CPED1 PTH2R MUSK FANCM CNOT4 CAMKK1 XIAP SF3B3 ACD FTL TMEM63A LARP4 PHC3
FER ZBTB44 TRIM44 SLC4A2 DNAJC6 SPRED2 SKA2 HMGCR PPP1R12A CDK6 ZNRF3 TFRC HBA1 ENSA ZFAND3 SLC6A6 GLB1 RB1CC1 CCNI ACER3 MON2 ELF2 CEP128 MGAT5 PCDHB16
CENPE RPS2 ZNF175 ZNF106 ATG7 THOC2 QSER1 DGKZ RAPGEF2 PFKFB4 NIBAN1 ACO2 CNIH1 CAMTA1 H3-3B CPQ HSP90B1 MIOS CRK XPO5 SLC35F2 IPO9 CTCF FBXO42 SCAP
XPO7 RPL3 FMNL3 KDM4B ESRRA PHF20L1 KCTD20 QTMAN TMC6 HMGN1 EXPH5 XPO1 MACO1 PPP3CC PRKCB CLYBL RAD9A TAMM41 EXOC4 FAM20B GALK2 TOP6BL LARP1 DUT STAM
PLEC PSMF1 RPN2 FDPS PANK3 ELOVL5 HIPK2 LITAF UBE4A ELOVL7 SPTA1 KAT6A GABRG3 DENND1A IMMP2L ATP2C1 CLCN5 CPEB4 GSE1 QPRT SPATS2L DST PRC1 SQLE SDHC
RPL23 TNIK NOSTRIN TNRC6B CD44 TFAM IP6K1 FYCO1 APOC1 SIGIRR NSMCE1 RPS21 ITCH N4BP2 SELENOI USP21 TPMT NOL10 SMYD3 PDSS1 CHD9 DESI2 RAB3GAP1 HNRNPA2B1 COPA
GEN1 SLC25A37 RAP1GDS1 ADGRV1 PARP1 MMP12 CADM2 AFMID CARD11 NSUN6 MFSD2B SPAG9 NPRL3 SMURF1 MGA CEBPZ NUP42 MRPL40 PLS1 MFHAS1 PFN1 MOSMO RPS3A HP1BP3 BCOR
PIK3R1 SLC38A9 SMARCC2 KANTR ULK4 SEC23A DHX36 POTEF VTI1A NUMB RGS20 RAPGEF1 DDIT3 SEC16A HMGCS1 SQSTM1 RASAL2 NDRG1 SESN1 CCNT2 NEMF DDIT4 BTBD9 CHD4

Down-regulated or lower (498):
AAK1, AATF, ABHD2, ADGRB3, ADGRE2, AEBP2, AGAP1, AIG1, AK1, ALMS1, ANK3, ANKRD17, ANKS1A, ANP32A, AP2B1, AP3B1, APLP2, APRT, ARFGEF1, ARHGAP11B, ARHGAP12, ARHGEF7, ARID2, ARIH1, ARMC10,
ASCC3, ASH1L, ASH2L, ASPH, ASPM, ATF7IP, ATG10, ATIC, ATP13A3, ATP2A2, ATP5F1B, ATP6V0A1, ATXN2, B3GALNT2, BAZ2B, BICD1, BICRAL, BIRC6, BLTP2, BMP2K, BMPR1A, BMPR2, BPTF, BRAF, BRCA1,
BRIX1, BSG, BST2, BTBD7, BTF3L4, BTNL9, BTRC, BUB1B, BZW2, C2CD3, CALN1, CALR, CALU, CAMK2G, CAPN2, CAPRIN1, CAVIN1, CBFA2T3, CBFB, CCAR1, CCDC14, CCDC88A, CCND3, CCT2, CCT3,
CD2AP, CDC123, CDC14A, CDC27, CDC42BPA, CDC7, CDIN1, CEP350, CEP85L, CERS6, CFAP161, CHD1L, CHD7, CHKA, CKAP5, CLASP2, CLSPN, CMC4, CNKSR3, CNOT1, COG5, COP1, COX6A1, COX8A, COXFA4,
CRKL, CRPPA, CSE1L, CSNK1A1, CTDSPL, CTPS1, CTSB, CUL2, CUX1, CYB5B, DCAF6, DCAF7, DCUN1D1, DDB2, DDOST, DENR, DGCR2, DHX29, DHX9, DIAPH1, DIP2B, DLGAP3, DNA2, DNAJC1, DNAJC10,
DNMT1, DOCK11, DYNC1H1, EHMT1, EIF3M, ELP6, ENO1, EP300, EPRS1, ERBIN, ERI3, ETNK1, EXOC2, FAF2, FAM117A, FAM222B, FANCA, FASTKD4, FBXL13, FBXO28, FBXW7, FLNB, FNDC3A, FNDC3B, FOXP1,
FUBP3, G3BP1, G3BP2, GATA2, GATAD2A, GATD1, GDNF, GFOD1, GFOD2, GGA2, GLG1, GLYR1, GMDS, GNB1, GON4L, GOSR1, GPATCH4, GPD2, GPS2, GTF2I, H2AC6, HACD3, HBG2, HDAC2, HDLBP,
HELZ, HERC2, HIF1A, HIP1, HMBOX1, HOMER1, HOOK3, HOXB3, HSPA9, HSPB1, HSPD1, IGF2BP2, IGF2BP3, IGF2R, INO80, ISYNA1, ITFG1, ITFG2, ITPRID2, JAK1, JAK2, JARID2, JMJD1C, KANSL1, KCMF1,
KDELR1, KDM2A, KDM7A, KHDRBS1, KIF1B, KLHDC10, KNTC1, KRT8, LDHA, LDLR, LIMA1, LMBR1, LONP1, LRBA, LRRFIP2, LYN, LYPLA1, MAML2, MAN1A1, MAP2K1, MAP3K20, MAP3K4, MAPK1, MAPK14, MBD5,
MCM10, MCM6, MCM7, MCU, MED13L, MEIOB, MEPCE, MFN1, MFN2, MICAL2, MICAL3, MIER1, MKI67, MKLN1, MLLT6, MPZL1, MROH1, MRPL48, MSI2, MSN, MTCH2, MTF2, MTG2, MTRFR, MYB,
MYCBP2, MYH10, MYO9B, NAA15, NAA25, NACC1, NAP1L1, NBAS, NCALD, NCAPD2, NCAPG2, NEK7, NETO2, NFIA, NFX1, NGLY1, NIN, NIPSNAP2, NOL8, NOLC1, NR2C2, NSMCE2, NT5C3A, NUDT5, NUFIP2,
NUP160, NUP205, NUP210, NUP214, NUP43, NUP98, NVL, OGA, OGFOD3, OLA1, OPA3, OSBPL3, PABPC1, PARK7, PCCA, PCDH9, PDE3B, PDE4D, PDXK, PHKB, PHTF2, PIAS2, PICALM, PIEZO1, PIGU,
PITRM1, PKM, PLCL1, PLIN4, POLA1, PPARGC1B, PPIG, PPIP5K2, PPM1E, PPM1F, PPP2R2A, PPP2R5E, PPP3CB, PPP4R1, PPP4R3B, PRKCA, PRKD3, PRKDC, PRPF3, PRPF8, PRRC2B, PSMA1, PSMA3, PSMA4, PSMD12,
PSMD8, PTEN, PTGES3, PTGFRN, PTPN7, PUM2, R3HDM1, R3HDM2, RAB11FIP1, RAB27A, RAB7A, RABGAP1L, RALY, RASSF3, RBBP5, RBFOX2, RBM19, RCSD1, RECQL5, RELN, RERE, RFWD3, RHAG, RICTOR, RNF10,
RNF138, RNF149, RNF213, RNPEP, RORA, RPAP1, RPL13A, RPL18, RPL19, RPL23A, RPL28, RPL31, RPL7A, RPLP0, RPLP2, RPRD1B, RPTOR, RRP15, RSBN1, SBNO1, SCAI, SCARB2, SCFD1, SDCCAG8, SDHB,
SEC11A, SEC24A, SEC24C, SEC63, SEH1L, SEL1L3, SEMA4B, SENP5, SEPTIN9, SERP1, SESN2, SETD5, SFMBT2, SFXN5, SGMS1, SIMC1, SIPA1L3, SKP1, SLC12A2, SLC20A2, SLC23A1, SLC2A3, SLC38A1, SLC39A11, SLC39A6,
SMC6, SMIM44, SND1, SOS1, SPATS2, SPIRE1, SPRED1, SRPK2, SSBP4, ST3GAL3, STK24, STK4, STRBP, STRN3, STX2, STXBP5, SUMF1, SUPT6H, SUSD6, SYNCRIP, TAC4, TADA3, TAF15, TAF2, TAOK1,
TAOK3, TBC1D14, TBC1D23, TBCA, TCF3, TCOF1, TENT4B, TFCP2, THADA, TIAM2, TJP1, TMEM131, TMEM161B, TMEM181, TMEM184B, TMEM87A, TNPO2, TOP1, TOP3A, TPM3, TPM4, TPST2, TRIM27, TRIM28, TRPC4AP,
TRPS1, TSC22D2, TSLIG1, TTC3, TUBGCP5, TUT4, TXNRD2, TYK2, UBE2K, UBE2R2, UBE4B, UBR1, UBR3, UBR5, UBTF, USP24, USP34, USP42, VAC14, VARS1, VDAC2, VGLL4, WDHD1, WDR44, WDR45B,
WDR47, WDR7, WT1, WWP1, XPO4, XPOT, YWHAB, ZC3H12C, ZCCHC7, ZER1, ZFR, ZFYVE28, ZMPSTE24, ZMYM4, ZNF124, ZNF207, ZNF212, ZNF562, ZNF609, ZNF644, ZNF785, ZNF804A, ZRANB2
